Gene list: CPC010 A549 6H-BRD-K00028814-10.0
Species: Homo sapiens
Database: Enrichr library LINCS L1000 Chem Pert
Set type: genes differentially expressed after treatment with a drug or compound
Resource: https://clue.io/

Up-regulated or higher (55):
- AAK1 (AP2 associated kinase 1)
- ACAA2 (acetyl-CoA acyltransferase 2)
- ACKR4 (atypical chemokine receptor 4)
- ADAMTS8 (ADAM metallopeptidase with thrombospondin type 1 motif 8)
- ADH5 (alcohol dehydrogenase 5 (class III), chi polypeptide)
- AHR (aryl hydrocarbon receptor)
- ALG8 (ALG8 alpha-1,3-glucosyltransferase)
- AP2S1 (adaptor related protein complex 2 subunit sigma 1)
- AQP5 (aquaporin 5)
- ASMT (acetylserotonin O-methyltransferase)
- ATP2B1 (ATPase plasma membrane Ca2+ transporting 1)
- ATP2B2 (ATPase plasma membrane Ca2+ transporting 2)
- ATXN2L (ataxin 2 like)
- BARX1 (BARX homeobox 1)
- BTBD2 (BTB domain containing 2)
- C2CD5 (C2 calcium dependent domain containing 5)
- C5 (complement C5)
- CASP10 (caspase 10)
- CDC14A (cell division cycle 14A)
- CDH17 (cadherin 17)
- CDH3 (cadherin 3)
- CEP76 (centrosomal protein 76)
- CFAP68 (cilia and flagella associated protein 68)
- CORO1A (coronin 1A)
- DICER1 (dicer 1, ribonuclease III)
- EI24 (EI24 autophagy associated transmembrane protein)
- ELAC2 (elaC ribonuclease Z 2)
- FBXL12 (F-box and leucine rich repeat protein 12)
- FERMT2 (FERM domain containing kindlin 2)
- FHL1 (four and a half LIM domains 1)
- GRK6 (G protein-coupled receptor kinase 6)
- HEMK1 (HemK methyltransferase 1, mitochondrial release factors N(5)-glutamine)
- HERC6 (HECT and RLD domain containing E3 ubiquitin protein ligase family member 6)
- HGH1 (HGH1 cochaperone)
- HUS1 (HUS1 checkpoint clamp component)
- IDE (insulin degrading enzyme)
- IDH3B (isocitrate dehydrogenase (NAD(+)) 3 non-catalytic subunit beta)
- KIF18B (kinesin family member 18B)
- LSM14A (LSM14A mRNA processing body assembly factor)
- NEU2 (neuraminidase 2)
- NFIB (nuclear factor I B)
- NOL7 (nucleolar protein 7)
- NPRL3 (NPR3 like, GATOR1 complex subunit)
- POLB (DNA polymerase beta)
- RASA1 (RAS p21 protein activator 1)
- RASGRP2 (RAS guanyl releasing protein 2)
- RNF19B (ring finger protein 19B)
- SNCA (synuclein alpha)
- SOS2 (SOS Ras/Rho guanine nucleotide exchange factor 2)
- SSBP2 (single stranded DNA binding protein 2)
- TRIM13 (tripartite motif containing 13)
- TWF2 (twinfilin actin binding protein 2)
- UBE2C (ubiquitin conjugating enzyme E2 C)
- UBQLN2 (ubiquilin 2)
- ZZEF1 (zinc finger ZZ-type and EF-hand domain containing 1)

Down-regulated or lower (80):
- ABCE1 (ATP binding cassette subfamily E member 1)
- ADAP1 (ArfGAP with dual PH domains 1)
- ALDH9A1 (aldehyde dehydrogenase 9 family member A1)
- ALDOA (aldolase, fructose-bisphosphate A)
- ANGPT2 (angiopoietin 2)
- AQP1 (aquaporin 1 (Colton blood group))
- ARHGAP19 (Rho GTPase activating protein 19)
- ARHGAP22 (Rho GTPase activating protein 22)
- ARID3B (AT-rich interaction domain 3B)
- ASB8 (ankyrin repeat and SOCS box containing 8)
- ATOX1 (antioxidant 1 copper chaperone)
- ATP6V1E1 (ATPase H+ transporting V1 subunit E1)
- ATXN7L1 (ataxin 7 like 1)
- BBS4 (Bardet-Biedl syndrome 4)
- BGN (biglycan)
- BICD2 (BICD cargo adaptor 2)
- CAPN1 (calpain 1)
- CAPZA2 (capping actin protein of muscle Z-line subunit alpha 2)
- CASP6 (caspase 6)
- CCL5 (C-C motif chemokine ligand 5)
- CD86 (CD86 molecule)
- CD8A (CD8 subunit alpha)
- CDC45 (cell division cycle 45)
- CEP135 (centrosomal protein 135)
- CLEC1B (C-type lectin domain family 1 member B)
- CNOT3 (CCR4-NOT transcription complex subunit 3)
- CNOT4 (CCR4-NOT transcription complex subunit 4)
- CNOT8 (CCR4-NOT transcription complex subunit 8)
- CRISP3 (cysteine rich secretory protein 3)
- CRK (CRK proto-oncogene, adaptor protein)
- CTRB2 (chymotrypsinogen B2)
- DHRS2 (dehydrogenase/reductase 2)
- DICER1 (dicer 1, ribonuclease III)
- DNAI2 (dynein axonemal intermediate chain 2)
- DNASE1L1 (deoxyribonuclease 1 like 1)
- EHMT1 (euchromatic histone lysine methyltransferase 1)
- ELOVL6 (ELOVL fatty acid elongase 6)
- ENPP4 (ectonucleotide pyrophosphatase/phosphodiesterase 4)
- ERAP1 (endoplasmic reticulum aminopeptidase 1)
- FGA (fibrinogen alpha chain)
- FOXG1 (forkhead box G1)
- G6PC2 (glucose-6-phosphatase catalytic subunit 2)
- GFUS (GDP-L-fucose synthase)
- GINS1 (GINS complex subunit 1)
- GP2 (glycoprotein 2)
- HCG4B (HLA complex group 4B)
- HHEX (hematopoietically expressed homeobox)
- HIC2 (HIC ZBTB transcriptional repressor 2)
- HOOK2 (hook microtubule tethering protein 2)
- HUS1 (HUS1 checkpoint clamp component)
- IDS (iduronate 2-sulfatase)
- ITSN1 (intersectin 1)
- L1CAM (L1 cell adhesion molecule)
- LAMB4 (laminin subunit beta 4)
- LARP1 (La ribonucleoprotein 1, translational regulator)
- MAP4K5 (mitogen-activated protein kinase kinase kinase kinase 5)
- MAPKBP1 (mitogen-activated protein kinase binding protein 1)
- MBNL1 (muscleblind like splicing regulator 1)
- ME2 (malic enzyme 2)
- MELK (maternal embryonic leucine zipper kinase)
- MVB12B (multivesicular body subunit 12B)
- OPRM1 (opioid receptor mu 1)
- PAPPA2 (pappalysin 2)
- PLCB3 (phospholipase C beta 3)
- PMS2P5 (PMS1 homolog 2, mismatch repair system component pseudogene 5)
- PTK2B (protein tyrosine kinase 2 beta)
- RAB11FIP2 (RAB11 family interacting protein 2)
- RPL39L (ribosomal protein L39 like)
- RREB1 (ras responsive element binding protein 1)
- SLC26A1 (solute carrier family 26 member 1)
- STAMBP (STAM binding protein)
- TMCO1 (transmembrane and coiled-coil domains 1)
- TMT1A (thiol methyltransferase 1A)
- TOP2A (DNA topoisomerase II alpha)
- UBR7 (ubiquitin protein ligase E3 component n-recognin 7)
- ULK2 (unc-51 like autophagy activating kinase 2)
- USP6NL (USP6 N-terminal like)
- XBP1 (X-box binding protein 1)
- ZNF821 (zinc finger protein 821)
- ZNF862 (zinc finger protein 862)
